Organism: Mus musculus
Source: Enrichr library SysMyo Muscle Gene Sets
Set type: genes differentially expressed in disease samples or models against controls
Resource: http://sys-myo.rhcloud.com/

Up-regulated or higher (40):
Ccl2, Mpeg1, Mthfd2, Cd53, C3ar1, C1qb, Postn, Spp1, C1qtnf3, Lgmn, Tubb6, Ccl7, Lcp1, Col5a2, Igf2, Myl4, Mt2, Tyrobp, Myh3, Ctss, Lilrb4b, Maged2, Tmsb10, Bcl2a1a, Rrad,
Tnnt2, Ccl9, Mest, Lgals3, Gatm, Ankrd1, Vcam1, Peg3, Apoe, Adgre1, Plac8, Col3a1, Mmp12, Tmsb10b, Lyz2

Gene list: MGS175 Murine quad age8wk mdx v ctl PMID 16261416
Study: PMID:16261416
